Silenced gene: NDUFB1
Species: Homo sapiens
Database: CM4AI KOLF21J CRISPRi Gene Perturbation Atlas, Harmonizome

Up-regulated genes (275):
SPOCD1, DRC1, IFT70A, NR1I2, RPLP1, PPM1D, HLX, TXLNG, BEGAIN, CFAP100, EFCAB13, CRYGS, EMILIN3, ALDH1A2, ABHD17B, ZNF311, SLC26A3, CKMT1A, SP2, SLCO2A1, ACADL, TUBB8, SOCS7, SETD7, CSPG5,
ELFN2, AJM1, CCDC158, TRPM2, IFIT1B, CMC1, TRIM73, SIAH3, SIRT4, KBTBD3, ALX4, LTB4R, PRAM1, RAB38, S100Z, C1QL3, INPP4B, TNS1, SPTLC3, CD200R1, HEYL, HIPK4, ASPSCR1, EGFL6, MYL5,
PPP1R26, EFS, GLYCTK, LRRIQ3, ITIH4, PYCR3, KATNBL1, SAMD1, TMEM238L, GBA1, TAFA1, ART3, DGKQ, EPOP, CDCA7L, DRD4, LRFN4, ATP10B, CARMIL2, S100A14, PLPP7, MYO18B, PRKCD, SLC8A3, ANKRD1,
ZSCAN23, TLDC2, TCEA3, SYNM, HAO2, C22orf23, ASB11, TMEM82, CLNS1A, PSTK, NME9, OPLAH, PUM3, TULP2, TMEM190, KMO, SLFN14, ATP13A3, LRRC17, FGFBP2, CNTN3, RPS6KA4, MPPED1, NDE1, MRPL47,
POLD4, PLP2, CPLX1, SEC14L4, PCDHA2, SLC32A1, TAS2R30, PPEF1, EIF2AK4, ZNF750, ALOXE3, NUP210L, TTC36, S100G, MFNG, CPLANE2, DAGLA, DUSP26, RPS25, KCNAB3, ZEB1, GPR141, RCC1, MRPL42, RNF112,
HIF3A, KCNAB1, HYKK, PDE4C, VPREB3, ADRB2, ASB12, ZBTB26, PFKFB1, MAP1LC3B2, ALG10B, BTK, PPM1M, CLCNKA, DNAH10, HBA2, KCNK12, PIM3, H2AC15, SHC2, SLC10A1, VIT, SPIB, CAV2, OR6A2,
NANOGP8, CYB561D1, ALDH8A1, ADORA1, FAM161B, MAN1A1, C1orf53, ABCB5, PRSS3, SPINK5, TMEM132E, CTF1, RASD2, SMIM29, UPK3A, KLF7, SCUBE2, STRIT1, CCR3, ANKMY1, SLC22A1, IGBP1, RPS16, GTF2A1L, CFAP92,
GPR22, LRP2, PTCH2, KCNK2, MIXL1, CHRNA9, GJA5, SLC16A6, SATB1, HTR1E, IDI2, KCND1, TEP1, ZAN, TGM2, CSRP2, PIH1D2, MON1A, SLC5A4, TSBP1, RAI14, USP6, TNFSF15, VSIG10L2, SOX21,
RNF222, ECEL1, SDS, CCL5, PAG1, MAT2A, ST8SIA4, SMOC1, C17orf78, ZBBX, PATL2, IL2RG, PGLYRP1, GABRA1, LRRTM4, MESP2, RPL24, ARMS2, PLSCR2, SEMG1, NPIPA9, RPS23, LSMEM2, SLC26A6, UNC93A,
FAM178B, TEX29, QTRT2, PRDX5, CHADL, EDF1, ITPRID1, FERMT3, EPN3, OPRK1, TOX2, TC2N, NPIPB9, LYG1, TOMM40L, DCLK2, B3GNT9, CXCL16, CD248, HAPLN2, SCRT2, PRH1, CPO, TOP1, CCNI2,
DNAJB13, PNMA8C, FBXO32, EXD1, UPK1B, GPHA2, MUTYH, CACNG3, VSTM2B, LY9, C1QBP, TDP2, RUFY4, NAGK, INHBE, FAU, P2RY11, GLRA1, TOR1AIP2, CNTN5, FRK, LCP1, CPZ, SHD, UBAP2
